Set: Oleic acid_SHP-77
Species: Homo sapiens
Database: Harmonizome dataset Tahoe Therapeutics Tahoe 100M Perturbation Atlas
Description: Oleic acid perturbation in SHP-77 cell line (Tahoe Therapeutics)
Set type: drug perturbation
Association: gene-drug perturbation associations by differential expression of gene following drug perturbation
Measurement: gene expression by RNA-seq

Increased expression (100):
- PDE10A (phosphodiesterase 10A)
- SNAP25 (synaptosome associated protein 25)
- VGF (VGF nerve growth factor inducible)
- SMOC1 (SPARC related modular calcium binding 1)
- NR3C1 (nuclear receptor subfamily 3 group C member 1)
- EEF2 (eukaryotic translation elongation factor 2)
- HSP90AA1 (heat shock protein 90 alpha family class A member 1)
- TENT5A (terminal nucleotidyltransferase 5A)
- PCM1 (pericentriolar material 1)
- FAT1 (FAT atypical cadherin 1)
- HSP90AB1 (heat shock protein 90 alpha family class B member 1)
- HUWE1 (HECT, UBA and WWE domain containing E3 ubiquitin protein ligase 1)
- FNDC3A (fibronectin type III domain containing 3A)
- INHBA (inhibin subunit beta A)
- MYH9 (myosin heavy chain 9)
- TTC19 (tetratricopeptide repeat domain 19)
- HIVEP2 (HIVEP zinc finger 2)
- SIK2 (salt inducible kinase 2)
- PRPF8 (pre-mRNA processing factor 8)
- CTNNA1 (catenin alpha 1)
- MBNL1 (muscleblind like splicing regulator 1)
- PRKDC (protein kinase, DNA-activated, catalytic subunit)
- HNRNPA2B1 (heterogeneous nuclear ribonucleoprotein A2/B1)
- NRXN1 (neurexin 1)
- IRS2 (insulin receptor substrate 2)
- REV3L (REV3 like, DNA directed polymerase zeta catalytic subunit)
- UBR5 (ubiquitin protein ligase E3 component n-recognin 5)
- CDH12 (cadherin 12)
- RUNX1 (RUNX family transcription factor 1)
- LRPPRC (leucine rich pentatricopeptide repeat containing)
- CENPF (centromere protein F)
- SPTBN1 (spectrin beta, non-erythrocytic 1)
- H1-0 (H1.0 linker histone)
- LOC112694756 (uncharaterized LOC112694756)
- TOP2A (DNA topoisomerase II alpha)
- G2E3 (G2/M-phase specific E3 ubiquitin protein ligase)
- TENM1 (teneurin transmembrane protein 1)
- DSCAM (DS cell adhesion molecule)
- NFIA (nuclear factor I A)
- PBX3 (PBX homeobox 3)
- DNAJC1 (DnaJ heat shock protein family (Hsp40) member C1)
- NFIB (nuclear factor I B)
- FCHSD2 (FCH and double SH3 domains 2)
- MBNL2 (muscleblind like splicing regulator 2)
- SPIDR (scaffold protein involved in DNA repair)
- LCOR (ligand dependent nuclear receptor corepressor)
- HOMER1 (homer scaffold protein 1)
- EZH2 (enhancer of zeste 2 polycomb repressive complex 2 subunit)
- XPO1 (exportin 1)
- RERE (arginine-glutamic acid dipeptide repeats)
- PCBP3 (poly(rC) binding protein 3)
- CHD1 (chromodomain helicase DNA binding protein 1)
- YWHAZ (tyrosine 3-monooxygenase/tryptophan 5-monooxygenase activation protein zeta)
- SINHCAF (SIN3-HDAC complex associated factor)
- PPP6R3 (protein phosphatase 6 regulatory subunit 3)
- SPTAN1 (spectrin alpha, non-erythrocytic 1)
- SFPQ (splicing factor proline and glutamine rich)
- CAMTA1 (calmodulin binding transcription activator 1)
- POU2F1 (POU class 2 homeobox 1)
- SLC25A26 (solute carrier family 25 member 26)
- NEDD4L (NEDD4 like E3 ubiquitin protein ligase)
- TIPARP (TCDD inducible poly(ADP-ribose) polymerase)
- RAD23B (RAD23 nucleotide excision repair protein B)
- AUH (AU RNA binding methylglutaconyl-CoA hydratase)
- ANLN (anillin, actin binding protein)
- SLC7A2 (solute carrier family 7 member 2)
- AFF1 (ALF transcription elongation factor 1)
- ZNF292 (zinc finger protein 292)
- APLP2 (amyloid beta precursor like protein 2)
- SGMS2 (sphingomyelin synthase 2)
- PABPC1 (poly(A) binding protein cytoplasmic 1)
- RIMBP2 (RIMS binding protein 2)
- PLCB1 (phospholipase C beta 1)
- TPST1 (tyrosylprotein sulfotransferase 1)
- DTL (denticleless E3 ubiquitin protein ligase adapter)
- DHFR (dihydrofolate reductase)
- TNFRSF21 (TNF receptor superfamily member 21)
- CABIN1 (calcineurin binding protein 1)
- PCCA (propionyl-CoA carboxylase subunit alpha)
- TMEM178B (transmembrane protein 178B)
- EEF1A1 (eukaryotic translation elongation factor 1 alpha 1)
- SASH1 (SAM and SH3 domain containing 1)
- DIAPH1 (diaphanous related formin 1)
- ZCCHC7 (zinc finger CCHC-type containing 7)
- LIFR (LIF receptor subunit alpha)
- PCBP2 (poly(rC) binding protein 2)
- USP9X (ubiquitin specific peptidase 9 X-linked)
- ADAM17 (ADAM metallopeptidase domain 17)
- PPP1R15A (protein phosphatase 1 regulatory subunit 15A)
- CKAP5 (cytoskeleton associated protein 5)
- TXNRD1 (thioredoxin reductase 1)
- NUP58 (nucleoporin 58)
- TUFT1 (tuftelin 1)
- POTEF (POTE ankyrin domain family member F)
- PUM2 (pumilio RNA binding family member 2)
- MED13L (mediator complex subunit 13L)
- POLA1 (DNA polymerase alpha 1, catalytic subunit)
- TPX2 (TPX2 microtubule nucleation factor)
- PSD3 (pleckstrin and Sec7 domain containing 3)
- ECT2 (epithelial cell transforming 2)

Decreased expression (100):
- NALF1 (NALCN channel auxiliary factor 1)
- NRG1 (neuregulin 1)
- IGFBP5 (insulin like growth factor binding protein 5)
- IGFBP2 (insulin like growth factor binding protein 2)
- STC1 (stanniocalcin 1)
- GRIK1 (glutamate ionotropic receptor kainate type subunit 1)
- PTMA (prothymosin alpha)
- GPC6 (glypican 6)
- NDRG1 (N-myc downstream regulated 1)
- HSP90B1 (heat shock protein 90 beta family member 1)
- RIMS2 (regulating synaptic membrane exocytosis 2)
- CAMK1D (calcium/calmodulin dependent protein kinase ID)
- KCNB2 (potassium voltage-gated channel subfamily B member 2)
- GPC5 (glypican 5)
- RORA (RAR related orphan receptor A)
- ADARB2 (adenosine deaminase RNA specific B2 (inactive))
- KIF26B (kinesin family member 26B)
- CACNA1A (calcium voltage-gated channel subunit alpha1 A)
- ACTG1 (actin gamma 1)
- CALCA (calcitonin related polypeptide alpha)
- MT2A (metallothionein 2A)
- RPL26 (ribosomal protein L26)
- ZBTB20 (zinc finger and BTB domain containing 20)
- SNTG1 (syntrophin gamma 1)
- RPS3 (ribosomal protein S3)
- TSHZ2 (teashirt zinc finger homeobox 2)
- NKAIN2 (sodium/potassium transporting ATPase interacting 2)
- RPL37A (ribosomal protein L37a)
- ESRRG (estrogen related receptor gamma)
- SMYD3 (SET and MYND domain containing 3)
- IFI6 (interferon alpha inducible protein 6)
- TPT1 (tumor protein, translationally-controlled 1)
- ENO1 (enolase 1)
- RPS6 (ribosomal protein S6)
- RPS8 (ribosomal protein S8)
- SCG2 (secretogranin II)
- RIT2 (Ras like without CAAX 2)
- RPL38 (ribosomal protein L38)
- RPS21 (ribosomal protein S21)
- TMSB4X (thymosin beta 4 X-linked)
- RPL37 (ribosomal protein L37)
- RPS29 (ribosomal protein S29)
- RPS25 (ribosomal protein S25)
- RPL23 (ribosomal protein L23)
- FTL (ferritin light chain)
- RPS27A (ribosomal protein S27a)
- NAV2 (neuron navigator 2)
- DOCK5 (dedicator of cytokinesis 5)
- KCND2 (potassium voltage-gated channel subfamily D member 2)
- GNAS (GNAS complex locus)
- RPL36A (ribosomal protein L36a)
- HSPA5 (heat shock protein family A (Hsp70) member 5)
- MMP26 (matrix metallopeptidase 26)
- COL22A1 (collagen type XXII alpha 1 chain)
- CHGA (chromogranin A)
- ST18 (ST18 C2H2C-type zinc finger transcription factor)
- PGK1 (phosphoglycerate kinase 1)
- RPL11 (ribosomal protein L11)
- ASIC2 (acid sensing ion channel subunit 2)
- RPLP2 (ribosomal protein lateral stalk subunit P2)
- ISG15 (ISG15 ubiquitin like modifier)
- PITPNC1 (phosphatidylinositol transfer protein cytoplasmic 1)
- WSB1 (WD repeat and SOCS box containing 1)
- RPS27 (ribosomal protein S27)
- RPL31 (ribosomal protein L31)
- SRP72 (signal recognition particle 72)
- CACNA1D (calcium voltage-gated channel subunit alpha1 D)
- UQCRB (ubiquinol-cytochrome c reductase binding protein)
- EGR1 (early growth response 1)
- GBE1 (1,4-alpha-glucan branching enzyme 1)
- EFNA5 (ephrin A5)
- RPS17 (ribosomal protein S17)
- NELL1 (neural EGFL like 1)
- BACE2 (beta-secretase 2)
- AKAP12 (A-kinase anchoring protein 12)
- RPLP1 (ribosomal protein lateral stalk subunit P1)
- S100A9 (S100 calcium binding protein A9)
- STXBP5 (syntaxin binding protein 5)
- KPNB1 (karyopherin subunit beta 1)
- RPL35A (ribosomal protein L35a)
- EYA2 (EYA transcriptional coactivator and phosphatase 2)
- EPHA6 (EPH receptor A6)
- MYT1L (myelin transcription factor 1 like)
- RPS5 (ribosomal protein S5)
- SIPA1L3 (signal induced proliferation associated 1 like 3)
- RPS19 (ribosomal protein S19)
- DGKD (diacylglycerol kinase delta)
- PAEP (progestagen associated endometrial protein)
- RPS12 (ribosomal protein S12)
- SEZ6L2 (seizure related 6 homolog like 2)
- CNKSR3 (CNKSR family member 3)
- RPL34 (ribosomal protein L34)
- SEC11C (SEC11 homolog C, signal peptidase complex subunit)
- KCNMB3 (potassium calcium-activated channel subfamily M regulatory beta subunit 3)
- RPH3AL (rabphilin 3A like (without C2 domains))
- RPL36 (ribosomal protein L36)
- CHCHD2 (coiled-coil-helix-coiled-coil-helix domain containing 2)
- SSR2 (signal sequence receptor subunit 2)
- LRFN2 (leucine rich repeat and fibronectin type III domain containing 2)
- TFF3 (trefoil factor 3)
